# nitrofural-5321

Organism: Homo sapiens
Source: Harmonizome dataset CMAP Signatures of Differentially Expressed Genes for Small Molecules
Set type: small molecule perturbation
Association: gene-small molecule associations by differential expression of gene following small molecule perturbation
Measurement: gene expression by microarray

Increased expression (100):
TLN2, CEP290, TRIM2, HAUS5, RAB33B, EFNA3, DLC1, FZD7, LIN7B, SUZ12P1, DSCAM, NCALD, NFX1, TSPAN31, PSPH, RPL23AP32, TAOK2, ZNF79, STARD5, CIC, PCDHGB5, APOC1, PGBD5, PCOTH, FAM149B1,
CUZD1, BCKDHA, RAB3A, ST3GAL5, ZNF518A, ARL4C, MUC3A, UBQLN4, MTHFSD, APPBP2, KCND3, ERMAP, EML3, UPK3B, GGA2, PHACTR4, ELOVL4, CHST10, CNTN1, TMCC1, MIA2, CD40, ASPH, SUGP1, SMG1,
LRRC61, OSBPL2, NDE1, LRP12, CLCN7, MYL12A, SGPL1, DPP4, LZTFL1, BMP1, FER, GPRC5B, RBCK1, FGF2, SLC23A2, SUN1, TTLL3, STX16, STK25, TMEM254, DYNC2LI1, ZMYND8, DUSP2, GDPD5, TNFAIP2,
LAMP1, GUSBP3, ZNF783, TFE3, PHC1, HMOX1, RPL26, STAG2, PRKD2, EGR1, RAB3GAP1, WDTC1, KLF4, NFYA, SLC7A11, TRIM14, C1orf159, S100A6, FCHO1, SLC35E1, REX1BD, IKZF5, SMC5, ACTL8, CIDEB

Decreased expression (99):
GAR1, IRF6, CTNNBIP1, FBXW7, ATG16L1, TGFBRAP1, PIGZ, SLC37A1, RPE, NDST2, ZMAT5, ELP3, SGTA, FZD4, GNA13, OCEL1, ZXDC, PSTPIP2, TMEM184C, CCDC170, METTL16, OSGEPL1, RWDD2A, CLUHP3, INSIG2,
NXF1, MRPL17, SNUPN, CAPG, CBX7, ABITRAM, ANKFY1, TMUB2, ETAA1, EAF2, SMA4, MDN1, REPS2, HEMK2, STIMATE, LRRC37A2, AXIN1, TLCD3A, PLCXD1, BLM, CDK5RAP2, ALKBH4, TUBGCP5, KIFAP3, STXBP2,
SUN2, PAQR6, DDX31, ZNF106, OARD1, BAK1, CNNM2, CFD, GDAP1, PTPN6, ZNF35, RPAP2, SAMHD1, BTF3P12, PLEKHM2, PRPH, FAAP24, COPS7B, CIAO3, IFI6, GLI3, LOC390998, RFTN1, SIRT7, CEP97,
FLVCR2, TMEM187, RNF146, TCTN1, RAMP1, MRM1, C2CD2, HPS6, ASCC2, ENTPD5, WDCP, DHRS1, SMPDL3B, SPINK4, HP1BP3, UGGT2, SYTL2, UNC119, RNASEL, VAV1, SCAI, ZNF611, ISG15, CLDN15
